CPC003 PC3 6H-cefixime-10.0
Homo sapiens, Enrichr library LINCS L1000 Chem Pert

Set type: genes differentially expressed after treatment with a drug or compound
Resource: https://clue.io/

Up-regulated or higher (43):
- ACVR1B (activin A receptor type 1B)
- ADI1 (acireductone dioxygenase 1)
- ADM (adrenomedullin)
- AKAP13 (A-kinase anchoring protein 13)
- AKT3 (AKT serine/threonine kinase 3)
- AMZ2 (archaelysin family metallopeptidase 2)
- ARHGAP25 (Rho GTPase activating protein 25)
- ASB4 (ankyrin repeat and SOCS box containing 4)
- ASCL3 (achaete-scute family bHLH transcription factor 3)
- BBS4 (Bardet-Biedl syndrome 4)
- BMAL1 (basic helix-loop-helix ARNT like 1)
- CACNA1I (calcium voltage-gated channel subunit alpha1 I)
- CD8B (CD8 subunit beta)
- CDC40 (cell division cycle 40)
- CDC42EP1 (CDC42 effector protein 1)
- CDKN2A (cyclin dependent kinase inhibitor 2A)
- CDV3 (CDV3 homolog)
- CINP (cyclin dependent kinase 2 interacting protein)
- COPZ1 (coat protein complex I subunit zeta 1)
- CPNE6 (copine 6)
- CREB1 (cAMP responsive element binding protein 1)
- DCAF8 (DDB1 and CUL4 associated factor 8)
- DNAJB4 (DnaJ heat shock protein family (Hsp40) member B4)
- DRD1 (dopamine receptor D1)
- ESR1 (estrogen receptor 1)
- ETAA1 (ETAA1 activator of ATR kinase)
- GAL (galanin and GMAP prepropeptide)
- GNL3L (G protein nucleolar 3 like)
- GPR65 (G protein-coupled receptor 65)
- GYG2 (glycogenin 2)
- HNF4A (hepatocyte nuclear factor 4 alpha)
- IFNA2 (interferon alpha 2)
- IL6ST (interleukin 6 cytokine family signal transducer)
- KANSL1L (KAT8 regulatory NSL complex subunit 1 like)
- LHCGR (luteinizing hormone/choriogonadotropin receptor)
- NUDT21 (nudix hydrolase 21)
- NUDT7 (nudix hydrolase 7)
- PLEKHH3 (pleckstrin homology, MyTH4 and FERM domain containing H3)
- PSMB10 (proteasome 20S subunit beta 10)
- SLC35F6 (solute carrier family 35 member F6)
- ZNF589 (zinc finger protein 589)
- ZXDB (zinc finger X-linked duplicated B)
- ZXDC (ZXD family zinc finger C)

Down-regulated or lower (41):
ABCG1 APOC4 APRT ARHGAP35 ARL2BP ASGR2 ATP2A3 BEX4 CACNA1A CBLB CCND3 COL2A1 COX7B CUL4B DHRS2 DICER1 EDNRB ERBIN FAM234B GATA3 HHEX IL18RAP ITGB5 KCNN4 L1CAM
LOX NR2E3 PEA15 POU5F1P4 PPP2R2D PPWD1 PVR RGS9 SULT1E1 SYDE1 TBC1D31 TCF21 TLCD3A TMEM109 UBR5 VPS26C
